Organism: Homo sapiens
Source: CM4AI KOLF21J CRISPRi Gene Perturbation Atlas, Harmonizome

Up-regulated genes (238):
JMJD1C, CHRNA10, HSD11B1, STOML3, CAPG, KCNA2, HKDC1, GPR84, OPALIN, DYNLRB2, JAG2, DDN, GNG13, TCTN1, OR52N4, L3MBTL4, EIF3C, APOH, EPHA7, H3-5, LRTM2, SPATA2, OR1L6, SMIM43, GPBAR1,
HTRA4, CNTNAP4, CHAF1B, CEP295NL, ISL1, SLITRK1, NXPE1, CGB7, TPK1, NMRAL1, SNAI2, KCNT1, FCGR3B, OR9A4, PLAAT2, CD180, MRPS25, TMC2, ZNF831, PENK, PAG1, CD1D, OLAH, NECTIN3, KDM5B,
LRRC3C, ZIC4, OCM, GRAP, LIMS3, OR2T12, C17orf78, H3C10, ABCD1, ZC3H11C, DLX1, LYL1, KDSR, PIK3C2G, OR51B5, IFIT1B, CD248, GPHN, GJA4, SSTR1, TAOK3, PLEK2, PCDHA11, ABCB11, P2RY6,
TNFRSF14, LGR5, POGK, CGB2, P2RY2, CD28, AXDND1, TSPAN19, GPX3, PKP1, HIPK1, FGF10, TAF9B, SCNN1B, SLC18A3, PSMA8, DHH, TSPAN8, CYB561D1, RTL5, WDFY4, SLC22A10, RAG1, VCX, OVOL3,
TGFB3, IZUMO3, MS4A6E, SLC25A41, VN1R1, CD226, ANKRD31, RSPO3, NT5C1A, DCST1, KRT15, RPAIN, PIH1D2, LRRC63, EPB41L1, KRT23, MUC13, GOLGA8K, MYL3, VAV1, ARHGEF4, PPP2R5E, TMPRSS6, SPRR2F, SIGLEC15,
DNAJC5G, UCN, SAFB, ABCA13, SLC29A2, KCNE4, ARL4A, EDN1, OR2A1, CATSPERD, ELANE, SPMIP1, RYR2, CEP72, C17orf113, DOK2, RANBP17, DEFB1, CLPSL1, ANXA1, LAD1, SPSB1, COL15A1, PCDHGB4, ANKRD62,
CNOT8, F13B, FAM216B, LRRC32, CDH9, SULT6B1, BTBD16, TMPRSS11F, MS4A4A, KCNA6, FOXG1, MAZ, AMER3, ULK2, NR1I2, IRX4, FCER2, FOXL3, PLEKHS1, OLFM4, PKD1L1, SCUBE2, CSF3R, PCDHGA2, C6orf58,
GPR6, NT5DC4, MAP1LC3C, CXCR2, LHX6, IZUMO2, UBE2V2, CSDC2, RLIM, ABCB5, NPPB, R3HDML, LMX1A, MYCL, OR56B2, SLC1A7, EXOC3L1, CRYAA, TIMD4, XXYLT1, HES5, TXNDC8, NKX2-2, CLEC1A, FETUB,
ARHGEF25, ESPNL, ASB17, ERVV-2, ZNF774, ZNF32, GCNT3, BPI, OC90, SLC22A8, XYLT2, FIGLA, FBXL8, MUC22, FCSK, DES, LYSMD4, GALNT9, ZBTB42, IL26, KCTD19, DPY19L4, ADAM8, ITK, CALHM2,
TMPRSS3, KMO, ACER1, CBR1, C1QL2, PODN, IFI35, CLCA2, SUPT20HL1, APOD, NR0B1, WFDC10B, C2CD4A

Silenced gene: WRNIP1
